Set: 3hr ketoconazole
Species: Rattus norvegicus
Database: Enrichr library TG GATES 2020
Set type: genes differentially expressed in rat or human cells and tissues after a compound
Resource: https://toxico.nibiohn.go.jp/english/

Genes (78):
Amacr, Arrdc2, Arrdc3, Tat, B4galt5, Bcl2l11, Bcl6, Bcl6b, Bhlhe40, Ccn2, Cish, Creg1, Cyp1a1, Cyp26a1, Cyp26b1, Dcph1, Ddit3, Dynlt3, Efna1, Epha2, Etv3, Flcn, Fnip1, Gadd45b, Gdf15,
GM9833, Golim4, Gpnmb, Hes1, Hhex, Hjv, Ifrd1, Ihh, Ildr2, Insig2, Irf1, Jade1, Junb, Klf10, Krt79, LOC102546572, LOC102549203, LOC102554026, Lyz2, Mafb, Mknk2, Mt2, Nceh1, Nr0b2, Nr1d1,
Onecut1, Otud1, Ppp1r3b, Prmt2ip, Proser2, Rab30, Raph1, Rarb, Rasgef1b, Rcan1, Rnf125, RPS4L, Rsrp1, RT1-Ba, Rtp3, Sesn2, Slco1a4, Spink1, Sult2a2, Tgfb3, Tnfaip2, Tsc22d3, Tsku, Tuba4a, Yeats4,
Zfp354a, Zfp36l2, Zfp697
